Organism: Rattus norvegicus
Source: Enrichr library TG GATES 2020
Set type: genes differentially expressed in rat or human cells and tissues after a compound
Resource: https://toxico.nibiohn.go.jp/english/

Genes (262):
Tom1l2, Insig2, Gpt2, Gclc, Nfil3, Fmo2, Tbx3, Smagp, Elapor1, Jun, St3gal1, IRGM1, Vps37b, Slc16a10, Usp2, Paqr7, Fmo3, Ankrd33b, Slc6a5, Plcxd2, Vgll4, Mx2, Fnip1, Atl2, Pla2g4a,
Got1, Spring1, Gucy1b2, Bcl6b, Zbtb35, LOC102554026, Rtp3, Dusp1, Magi3, Fermt2, Cxcl10, Edem1, Fahd1, Abhd15, Kank1, Prim2, Rhpn2, Lasp1, Kifc2, Gpd1l, Ankrd44, Wasf1, Cyp7a1, Slc25a25, Tcf7l2,
Thoc5, Atxn7l1, Nnmt, Thrb, Xiap, Etfbkmt, Zfp608, Tdo2, Tuba4a, Il1r1, Pfkfb1, H6pd, Wipf1, Nrip1, Uqcc6, Dusp6, Bmf, Ube2b, Dnajc12, Eif4e3, Cyp1a2, Klf15, Sh3bgrl3, Rtn4rl1, Zfp385b,
Aldh1b1, Coro1a, Eif4ebp3, Gprc5c, Pptc7, Rnf39, Chka, Rasgef1b, Pdcd4, Myc, Slc19a2, Pkdcc, Socs2, Egr1, Pim3, Gclm, Zswim1, Sqor, Irf2bp2, Epb41, Chac2, Otub2, Ap1s2, Klf11, Mx1,
Dusp5, Gadd45b, Fkbp5, Cyp1a1, Slc39a14, Apol9a, Trim36, Actn1, Fads2, Ahctf1, Helz2, Bhlha15, Pard3, Gskip, Abhd5, Inhba, Nrbp2, TRIM34B, Ier2, Slc6a9, Hmgcr, Ripk2, Ms4a6a, H2-q7-ps1, RT1-CE16,
Ifgga2l1, Onecut1, Rb1, Coq10b, Rnd3, Ap3s1, Aqp8, Igtp, Slc34a2, Ell2, Tnfaip8l1, Palmd, Cebpb, Polg2, Slc25a32, Irs2, Ube2l6, Fzr1, Dact1, Fitm2, Il1a, Wasl, Rgs3, Sass6, Ptprc,
Ly86, Kcnh1, Ago1, Zfp189, Tent5a, Xbp1, Lix1l, Nr1i2, Gmps, Hhex, B4galnt1, Pla2g12a, Veph1, Foxa2, Itpr1, Ube2g2, Prkar2a, Zfp467, Tfrc, Tcp11l2, Adipor2, Slc25a15, Net1, Sowahb, Cklf,
Acer2, Por, Nectin2, Stat3, Cdc42ep4, Ubn1, Rnf141, Arhgap24, Myo1b, Gne, Eva1a, Rapgef5, Tsku, Klf13, Qrsl1, Ccnd2, Mier3, Cish, Atp2b2, Gadd45g, Dipk2a, Sigmar1, C11h21orf91, LOC100911030, Chodl,
Pdzrn3, Lpin1, Steap3, Nedd9, Cgn, Phldb2, Ssx2ip, Slfn5, Eprs1, RT1-T24-4, Siah2, Baiap2l1, Zfp420, Zfp618, Zfp354a, Edc3, Tcf7, Zfp455l1, Dyrk2, Epha4, Proser2, Ifit2, Ccnd1, Mbtd1, Slpi,
Zeb2, Dbr1, Lrp3, Fabp7, Pald1, Sdc4, Foxo1, Fmo5, Cldn25, Asl, Dcaf13, Cars1, Nap1l3, Tsc22d1, Cmpk2, Il6r, Bhlhe40, Sgk1, BCL2A1A, Tsc22d3, Rai14, Id3, Osgin1, Wwc1, Sds,
LOC100910973, Prdm10, Acsl3, Aco2, Zfp36l1, Atp23, Frat2, Mcm10, Sh3yl1, Cnot6l, Sgf29, Fbxo5

Gene list: 6hr promethazine
